BRD-K57282030_JW-7-24-1_A375_24_h_1.11_um
Homo sapiens, Harmonizome dataset LINCS L1000 CMAP Signatures of Differentially Expressed Genes for Small Molecules

Set type: small molecule perturbation
Association: gene-small molecule associations by differential expression of gene following small molecule perturbation
Measurement: gene expression by L1000 assay

Increased expression (63):
OPTN SERPINE2 LXN TGIF1 CD55 SOX9 ATP6V1D SSPN HLA-DPA1 HEXA EIF2D MAGEA3 NUPR1 MN1 TM4SF1 IMPDH2 ARMCX2 HLA-DQA1 GREM1 GPX2 IGHM CAST SQSTM1 CTSK HLA-DRA
MEST MDK KRT19 SELENBP1 CXCL13 CST1 IDH1 ATP9A CD44 PYCARD CD200 THBS2 TCF7L2 ETV1 SULF1 NELL2 CXCL9 CELF2 MOCOS LGALS3BP IGFBP6 SNCA IGL CCR2 LTBP2
DKK3 TPP1 CFH DUSP10 IRS2 RAC2 ORAI3 1060P11.3 MYL6B NR4A2 CHI3L1 CCNB1IP1 RARRES2

Decreased expression (47):
ANP32E, AQP1, ATAD2, CA2, CCNA2, CCNE2, CDC25A, CDC25B, CDC6, CIAPIN1, COL1A1, COL4A1, CPM, DTL, EPB41L2, FERMT2, FGFR3, GALNT6, GATA2, GRAMD2B, HELLS, HPGD, HSPA2, IL6ST, LGMN,
LMNB1, MARCKS, MCL1, MCM10, MFAP3L, MGLL, MYBL1, MYBL2, NEFL, NRGN, PDIA3, PLAC8, PLAT, RAD23B, RAD54B, RFC3, RGS2, RNASE1, S100P, SHCBP1, SMC4, TUBB2A
